Gene set: LJP009 PC3 24H-ON-01910-0.37
Species: Homo sapiens
Database: Enrichr library LINCS L1000 Chem Pert
Set type: genes differentially expressed after treatment with a drug or compound
Resource: https://clue.io/

Up-regulated or higher (49):
ADGRA3, AMFR, AURKA, AUTS2, CALM1, CCL18, CD163, CHIC2, DKK1, DLC1, DLK1, EFEMP1, FST, FXR1, GLIPR1, GLUL, GOLGA8A, GRWD1, H2BC12, H2BC8, HNRNPH1, HSPD1, IGFBP5, IGHM, ITPKB,
KIF14, KIF20A, LAPTM4B, LMO3, MBD2, MGP, MYBL1, NFIB, PLK1, PRRC2C, REG3A, RHOB, RRAGD, RRS1, SDC2, SERPINE1, SLC6A14, SLC75A1, SPOCK1, SPTBN1, SYNCRIP, TGFB1, TSPYL5, VDAC1

Down-regulated or lower (87):
ABCA8, ACP3, ADIRF, AGR2, AKR7A2, ANK3, CA12, CCNA1, CD58, CDH11, CDK1, CHAC1, CKB, COL1A2, COL3A1, COL5A2, COL6A1, COL6A3, CTSK, DCN, DEGS1, DNAJC12, DUSP6, DYNLT3, EAPP,
ECM2, EDNRA, EFS, EIF1AY, ETV1, FIS1, FXYD3, GPX1, GSPT2, HMGA2, HOXA10, ID1, IDH1, KDM5D, LAMB1, LGALS3BP, LRRC17, LUM, MAGED1, MLPH, MMD, MME, MSH6, MSMB, MUC5B,
MXRA5, MYOF, NAMPT, NEBL, NID2, NREP, PAPSS2, PDGFD, PENK, PLAAT3, PLBD1, PLPP2, PLXDC1, PRKAR2B, PRKCD, PSMB8, PSMB9, PTGES, RETREG1, RNASE4, RPL27A, S100A4, SCNN1A, SELENOP, SPAG4,
SPON2, STEAP1, SYT1, TMEM176B, TMEM45A, TOMM70, TOP2A, TP53TG1, TSPAN1, TSPAN13, UBE2A, VWA5A
